Set: Comparison Panobinostat Notch1-Driven T-All GSE102757 1
Species: Mus musculus
Database: Enrichr library RNAseq Automatic GEO Signatures Mouse
Study: GSE102757
Set type: genes differentially expressed between conditions of a GEO RNA-seq study

Up-regulated or higher (250):
5031439G07Rik, Abhd17a, Acap3, Acsl4, Adgrl1, AK157302, Ak2, Akap5, Akirin1, Ampd2, Ankrd12, Anxa7, Aph1a, Arap1, Arf4, Arl16, Asb7, Atat1, Atg101, Atp6v1a, Rad54l, Bcorl1, C2cd2l, Calu, Camkk1,
Capzb, Ccdc112, Ccdc32, Cdc14b, Cdkn1a, Cept1, Chchd2, Chp1, Clp1, Coa5, Cotl1, Cox7c-ps1, Cramp1, Ctsl, Cyb5r1, Cyc1, Cyfip2, Cyth1, Dgke, Dpf1, Dqx1, Dyrk3, Eif1a, Eif1ad, Eif4a3,
Eif4ebp2, Eif5a, Ell, Epb41l2, Epb41l5, Erp44, Etnk1, Etv5, Fam227a, Fam91a1, Fbxl12, Fbxl18, Fbxo33, Fdft1, Fh1, Fhip1b, Flywch1, Fnip1, Fry, Fryl, Fth1, Fyttd1, Gart, Gfod2, Ggps1,
Gins2, Gk, Glrx5, Gm15645, Gm4332, Gna11, Gng3, Gtf2e2, H1f0, H2-T10, H2-T22, H2-T24, H2-T5, H2ac18, Hadh, Hadhb, Haus6, Hmga1b, Hmgcl, Hook2, Hspa13, Hycc2, Kcnc3, Kdelr2, Kdm5b,
Kdsr, Kin, Kmt5a, Lamtor3, Lime1, Lin54, Lrrc17, Lztfl1, Lztr1, Man2b1, Manf, Map2k1, Map2k3, Map7d1, Marchf2, Mboat7, Med4, Mindy2, Mknk2, Mlxip, Morn3, Mpzl1, Mrpl20, Mrpl33, Mrpl34,
Mrps26, Psap, Mturn, Mycbp, Myzap, Nceh1, Ndufb6, Neu1, Nfatc2ip, Nherf1, Nmd3, Npc1, Nr4a2, Nr6a1, Nup85, Id3, Orc6, Ormdl2, Ormdl3, P4hb, Paf1, Pbld2, Pcyox1, Pdcd2l, Peds1,
Phf13, Pin1, Plgrkt, Poldip2, Polr1d, Polr1g, Polr2e, Polr2g, Polr2k, Ppat, Ppia, Ppm1k, Ppp1ca, Prkci, Prrc1, Psen2, Psmd3, Ptch1, Rassf2, Rbfa, Rbm34, Rbm38, Rmnd5a, Rnaset2b, Rnmt,
Ro60, Rpl27, Rpl29, Rpl38, Rplp1, Rps18, Rps2, Rps26, Rsrp1, Samd4b, Sap18, Scly, Sdhc, Sec23a, Selenok, Senp7, Sft2d2, Sfxn4, Shq1, Sir2l1, Siva1, Slc25a44, Slc26a2, Slc2a12, Slc31a1,
Slc35a2, Slc45a4, Smu1, Snapc1, Snx30, Soat1, Sppl2b, Srp14, Ss18l1, Stat3, Stat5b, Stx6, Sun1, Susd3, Synb, Syt11, Tamalin, Tango2, Tbp, Tex9, Thap11, Thsd1, Tjap1, Tmcc1, Tmem107,
Tmsb10b, Traf4, Trak2, Trip10, Tspan14, Tuba1a, Unc119b, Unc13d, Ung, Usp25, Usp38, Vps13d, Wdhd1, Wdr70, Wipi1, Xpc, Yipf1, Zdhhc5, Zdhhc8, Zfas1, Zfp281, Zfp598, Zfp667, Zfp703, Znrd2

Down-regulated or lower (250):
Ccdc71, Rprd2, Chd1l, Iws1, Apoe, Panx1, Cstf2, Wtap, Sumo3, Map2k7, Smarcd1, Pigc, B3glct, Jade2, Sla, Limd2, Ezh2, Rpap1, Gabpb2, Zfp236, Meaf6, Gjb2, Nr2c2, Abcb9, B230219D22Rik,
Crebbp, Parp9, Ikzf2, A930003A15Rik, Fastkd2, Gm42715, Dyrk1a, Topors, Ube2e3, Sh2d2a, Marcks, Rnf170, Shisa5, Cetn3, Cfap97, Ska2, Iba57, Tlk1, Pogk, Trgc1, Auh, Spr, Ppp4r3a, Rgs3, Cep135,
Cep63, Gm12346, Akt2, Lig1, Snx19, Bcl7b, Anp32b, Slamf6, Erbin, Zrsr2, Exosc10, Hif1a, Heatr6, Rad21, Zfp783, Msl1, Nrip1, Sox4, Mettl6, Pole4, Nfyb, Cep57, Plekha2, Hemgn, Zzz3,
Nbn, Mier1, Gfer, Msl2, 2810459M11Rik, Csf2rb, Chmp3, Senp6, Zc3h11a, Ikzf3, Cdk5rap2, St8sia1, Bclaf1, Zbtb14, Rad50, Pafah1b1, Kat6b, Mndal, Hcfc1, Cers5, Rbm39, Xiap, Tnrc18, Slfn2, Ssh2,
Sting1, Pced1a, Cwc22, Serpinb9, Irf9, Trmt10a, Cd28, Rhoh, Lrp10, Sephs1, Gtf3c6, Larp7, Arid1a, Abcb1a, Pcnt, Srek1, Cul5, Il2ra, Ubtf, Hemk2, Sfmbt1, Il17rb, Usp47, Rest, Amz1,
Mcm7, Nox1, Srcap, Kcnn4, Gnal, Adam19, Brd9, Chtop, Gimap9, Dock8, Pon2, 0610030E20Rik, Wac, Zfx, Ckap2l, Id2, Sltm, Bmi1, Ripk1, Cyth2, Bcl7a, E2f8, Nsd1, Mios, Hdac7,
Mier3, Prpf38b, Ptpre, Pold3, Scfd1, Ppp4r2, Egln3, Tdg, Gm13167, Prmt2ip, Arhgef40, Slc25a46, Enpp4, Basp1, Gm10762, Gm19125, Atad2b, Arhgap11a, Polr2a, Satb1, Ccnl2, Bola1, Pheta2, Hjurp, Fbxo7,
Lbh, Epc1, Calm2, Banp, Rab11b, Eps8l1, Opa3, Ccnl1, Smc4, Hivep2, Vgll4, Smarca4, Mapk6, Ptpn7, Elf1, Clspn, Ctcf, E2f3, Tm7sf2, Hmgxb4, Iftap, Gata3, Tor1aip1, Get4, Zbtb1,
Rab11fip2, Nr3c1, Ing5, Kdm2a, Hmgn2, Ddrgk1, Gpr171, Mrpl57, Lcp2, Tcf7l1, Ash1l, Ncald, Keap1, Tmem177, Bptf, Il16, Epc2, Trib1, Gpr37, Apc, Ptpn2, Kmt5b, Pfdn1, Ints7, Pnisr,
Endou, Csad, Yeats4, Trib2, Zfp91, Cul1, Angel2, Slc16a3, Atxn7, Mki67, Usf2, Heyl, Hmgb2, Sft2d3, Ppp2r3c, Map3k1, Ikzf1, Snw1, Zfp638, Nsun4, Cenps, Sgo1, Mllt10, Tceal1, Rnf168
